Set: Tlr4 mutation mouse GSE476 sample 1533
Species: Mus musculus
Database: Enrichr library Gene Perturbations from GEO
Study: GSE476
Set type: genes differentially expressed after knockdown, knockout, mutation or overexpression of the named gene
Resource: http://www.ncbi.nlm.nih.gov/geo/

Up-regulated or higher (253):
2210419D22Rik, Aamp, Abl1, Actb, Actg1, Ager, Ahnak, Akr1a1, Akt2, Alas2, Ankrd1, Anxa11, Apoe, Arhgdib, Arpc1b, Atp5c1-ps, Atp6v1g1, Basp1, BC094435, Bcl3, Brk1, Btf3, C1qa, C3, Cd63,
Cd74, Cdh5, Chchd10, Chd4, Chtop, Cog6, Cox6a1, Crtap, Csf1, Cyp2f2, Cyp2s1, Cystm1, Ddr1, Ddx17, Ddx39b, Ddx3y, Dnaaf10, Dock9, Dvl1, Dynlt1a, Ece1, Echs1, Eef1a1, Eef2, Eif2s3y,
Eif3g, Elavl1, Epb41, Epn1, Ergic3, F11r, Fkbp8, Foxo4, Ftl1-ps2, Gabarapl1, Gas6, Gm10845, Gm6570, Gnai2, Gorasp2, Gpr50, Gsn, Gtf3c1, H2-Aa, H2-DMa, H2-Eb1, H3f3b, Hba-a2, Hba-ps3, Hbb-b1,
Hbb-b2, Hbegf, Hdac7, Hnrnpd, Hopx, Hp, Hsp90ab1, Ifitm3, Igf1r, Igfbp2, Igfbp6, Ighm, Igkc, Igkv4-91, Igkv6-23, Iglc2, Igsf8, Il11ra3, Ilrun, Irf8, Irx3, Isca1, Itga3, Itgb1, Itm2c, Bri3,
Jarid2, Jund, Jup, Kit, Krt7, Laptm5, Ldb1, Ldb2, LOC100504226, LOC674800, Lpcat1, Lrp1, Ltb, Ltbp4, Ly6e, Man2c1, Map7d1, Mapk3, MARC2, Mark2, Mef2d, Mgst1, Mir142hg, Mlf2, Mmp14,
Mt3, Mtch1, Muc1, Myh14, Myl12b, Myl7, Mylk, Myrf, Ndufs5, Nherf1, Nisch, Notch1, Nrbp2, Nudt3, Numa1, Oaz1-ps, Ogfr, Pcbp1, Pcbp2, Pcolce, Pip4k2c, Plekhb2, Plk2, Plk3, Plpp3,
Polr2m, Pomp, Ppp1r21, Ppp2r1a, Ppp2r5a, Psmd1, Psme2, Ptov1, Ptpn1, Ptprf, Rab11b, Rabac1, Rac1, Rarres2, Rasip1, Reck, Reep5, Rela, Rfng, Rhob, Rnasek, Rnf10, Rpl13, Rpl18, Rpl27a,
Rpl27a-ps4, Rpl28, Rpl34, Rpl37a, Rpl5, Rpn2, Rps10, Rps18-ps6, Rps23, Rps24, Rps26, Rps27rt, Rps28, Rps3a1, Rps7, Rsph1, S100a11, S100a14, S100a4, S100a6, Scd1, Scgb1a1, Sdhd, Sec31a, Sf3a2,
Sft2d1, Sftpb, Sftpc, Sh3bp1, Skap2, Slc3a2, Smad6, Smdt1, Snrp1c-ps2, Sod1, Sox18, Sox7, Spock2, Srebf1, Add1, Srsf2, Srsf5, St3gal4, St8sia4, Stmp1, Sumo3, Sun2, Tab2, Taldo1, Thrap3, Tmem119,
Tmem176b, Tmsb10, Tmsb4x, Tnpo2, Tpp1, Tradd, Trim28, Trmt1, Tst, Tuba1b, Tuba1c, Tubb3, U2af2, Ubc, Ube2r2, Ubr4, Upk3b, Uqcrq, Vwf, Wbp1, Wbp1l, Wfdc2, Xpr1, Ywhaz, Zc3h3,
Zfp94

Down-regulated or lower (347):
Lox, Atox1, Cebpb, Rps2, Ddb1, Gabarap, Irgm2, Hmgb1, Rps27a, Hsph1, Aqp1, Ndufv1, Pls3, Rps16-ps2, Pnrc1, Txnip, Rpl22l1, Snx3, H2-T18, Aldh1a1, S1pr2, Paqr7, Hmgn1, Csrp1, Bgn,
Tspo, Ssr3, Fn1, Zfand6, Klf6, Matr3, Pdgfa, GM19491, Eif4a2, Hba-a1, Hspa1a, Tmem38b, Tagln2, Ndfip1, H2af-ps2, Ramp2, Eng, Nherf2, Anxa3, Gja1, Itgb2, Acaa2, Elovl5, Pttg1ip, Tubb5,
Myh9, Igha, Fscn1, Timm17b, Ctsd, Tacstd2, Pla2g1b, Atp6v0e, Grk5, Pnpla2, Ubap1, Adcy4, Septin7, Selenbp1, Psma3, Cnbp, Copa, Tspan7, Slc66a3, Scp2, Abcc3, Napsa, Sri, Yif1a, Csde1,
Eif3c, Atp13a3, Gimap4, Pnrc2, Rnf141, Mdfic, Cct4, Zkscan14, Emp1, Itgav, Prdx6b, Uqcrb, Lgals3, Tpm4, Ctla2a, Pafah1b1, Yipf4, Glmp, Cd93, Dscaml1, Hsp90b1, Cpne3, Lin7c, Vmp1, Acvrl1,
Lamp2, Pgrmc1, Icam2, Tcf12, Rab6a, Naga, Hspa8, Nfe2l2, Psmc6, Saraf, Serping1, Tmem176a, LOC100504882, GM20341, Socs2, Tcn2, Gng5, Rnf11, Hnrnph1, Rsu1, Ghitm, Slc34a2, Map1lc3b, Rplp1, Hpgd,
Pmp22, Plpp1, Tmod3, Sumo1, Rnf13, Rgcc, Pgm2, Cyp2b10, Cd99, Gpc3, Adrb2, Adk, Pkd2, Efnb2, Llgl2, Anxa6, Abcg1, Ly6c1, Klhl9, Cldn5, Sec13, Mprip, Atp5pf, Fhl1, Vegfa,
Lgals1, Gaa, Psmd4, Postn, Calm2, H2-L, Sypl1, Rpl37, Unc50, Cript, Bcl2a1d, Nrp1, Cdc37, Anxa5, Rpl8, Pcid2, Clk1, AW112010, Retreg1, Nomo1, Cd24a, Ctnnb1, Pon1, Dynll1, Kctd10,
Lats2, Ywhag, Gpam, Kcnk1, Ubl3, Lta4h, Ndufb5, Cltc, Skic8, Ero1a, Sptbn1, Ppp1r18, Vamp8, Rdx, Gm15772, Atp1b3, Crip1, H2-Q7, Cbfb, Alas1, Sgce, Mdh2, Ear2, S100a10, Errfi1,
Zwint, Tgoln1, Sh3bgrl, Cebpd, Timp3, Plet1, Stx7, Fkbp9, Cytip, Cul1, Cebpa, Limk1, Plin2, Tmed7, Itm2b, Tnnc1, Myo1b, Cyp4v3, Slc25a25, Rps3, Cpt1a, Ap1s1, Thbs1, Dusp1, Rnf167,
Paip2, Tmem165, Chil3, Fth1, Anxa2, Hgs, Cox7c, Arl1, Scn7a, Ctss, Uqcr10, Ubb, Clic4, Plp2, Brox, Inmt, Mgp, Azin1, Sdhb, Yipf1, Cadm1, Vcl, B2m, Gpx3, F2r,
Ube2l3, Hsp90aa1, Hsd11b1, Sbds, Rps15a, Rps11, Grcc10, Cyp4b1, Slc25a4, Morf4l1, Cavin2, Rps19, Pcyox1, Ywhaq, Spp1, Emp2, Gm7334, Ceacam1, H2-Q2, Vbp1, Epas1, Plat, Ly6a, Sec61b, Mat2a,
Cdc50a, Hspd1, Morf4l2, Rsl24d1, Col4a1, Serinc3, Ndufb2, Lyz2, Glo1, Ugdh, Gnai3, Rpl3, Anxa4, Prkar1a, Rpl21, Rtn4, Hk1, Dpep1, Psma2, Tmed10, Gm3724, Psma4, Cox7a2, Kitl, Icam1,
Ccn2, Ptp4a1, H2-T13, Npnt, Lmo7, Zfand5, App, Nab1, Rack1, Hspa1b, She, Dnaja1, Ifi27, Prdx1, Marcks, Rin2, Mthfs, Pdgfra, H3f3a, Wdr1, Calm1, Elob, Rps6, Nckap1, Galnt1,
Serpinb9, Capza1, Dnajb1, Dipk2a, Cd81, Sqstm1, Myl12a, Ogn, Ccl9, Gm11847, H2-K1, H2-D1, Stx12, Hspa5, Mcl1, H2bc4, Atp5mj, Ccl6, Serpina3n, Timp1, Gnb2, Cd164
